Organism: Homo sapiens
Source: Enrichr library L1000 Kinase and GPCR Perturbations
Set type: genes differentially expressed after knockdown, knockout, mutation or overexpression of the named gene
Resource: https://clue.io/

Up-regulated or higher (300):
AAK1, ABCB4, ABCB8, ABCC5, ABL1, ABRAXAS2, ACOX1, ADAM20, ADAM7, ADH1A, ADPRH, AGRP, AIRE, AKIRIN2-AS1, ALG12, ANKZF1, ASCL3, ATP2B3, ATP5F1D, ATP6V1D, ATXN3L, B3GALT5, B3GAT3, BMAL1, BTC,
BTN2A2, C22orf31, C2CD2, C2CD3, CAPN10, CBL, CBLB, CCDC40, CCL2, CCNJ, CCP110, CD22, CD5, CD68, CDC42EP2, CDK13, CEACAM3, CES1, CFAP74, CHML, CHRNA10, CHST5, CIITA, CNR1, COA7,
COL4A1, CPT2, CRHR2, CRYAA, CRYGC, CYP1A1, CYTH3, DCAF13, DGKI, DHCR7, DHDDS, DHX34, DIAPH2-AS1, DLGAP2, DNASE1L2, DOCK5, DUX4L8, DYM, E2F2, EDDM3A, EGR2, EIF2B4, ELL2, ENTPD6, ENY2,
FAM120C, FAM20B, FAM234B, FAM53C, FASLG, FCGR1A, FGF16, FOXD2, FOXE3, FOXI1, FOXRED2, FSCN2, FSHB, FSHR, FSTL4, GABRR1, GADD45GIP1, GALK1, GGT5, GJA9, GJB3, GLRA1, GNAT3, GPATCH8, GPX5,
GRB10, GRM2, H4C4, HCRTR1, HLA-DRB4, HLA-DRB6, HLA-F-AS1, HMGCR, HNRNPA3P1, HOXB8, HPR, HR44, HRH4, HSD17B7, HSPA12A, HSPA6, IKBKE, IL3, INE1, INTS3, INTS5, ITGB4, KCNB2, KCNJ10, KCNJ14,
KCNJ4, KCNMA1, KCNMB4, KDM6B, KIAA0753, KIR3DX1, KLHL18, KRT33B, KRT37, LIAS, LIG3, LINC01587, LINC01711, LINC02249, LMO4, LOC100130331, LOC100130741, LOC100287483, LOC730227, LPAR4, LY6G6E, MAK16, MAP3K13, MAPK8, MAPKAPK5-AS1,
MC3R, MC5R, MCTP2, MEFV, MKRN3, MOS, MPIG6B, MRPS7, MTHFR, MTNR1A, MTUS2, MUSK, MYO7A, MYT1L, NCKIPSD, NEIL3, NEU2, NEUROD4, NOL8, NOS1, NOX3, NPBWR2, NPFF, NPY2R, NSUN7,
NUDT7, NUP88, OR2F2, OR6A2, OR7A5, OTUD4, PAF1, PAX7, PBRM1, PC, PCID2, PDE1C, PDX1, PHF20, PHF24, PHLDB1, PIGF, PIK3R4, PKIG, PLD3, PLOD3, PNO1, PNP, POLI, POLR2K,
POLR2L, POM121L2, PPARD, PPP2R1A, PPY2P, PREP, PROP1, PYGO1, QTGAL, RAB11FIP2, RBFA, RBM25, RBM6, RDH8, RPA4, RPGR, RPL19, RPL24, RPL27, RPL28, RPL35, RPL7, RPS13, RPS14, RPS2P45,
RPS3A, RPSA, RRP12, RRP8, RS1, RSRC2, S100G, SALL2, SCD, SDC1, SEC63, SERPINB8, SHC1, SHH, SHPK, SIGLEC6, SIGLEC7, SIRT7, SLC24A2, SLC25A37, SLC26A6, SLC35A1, SLC5A4, SMC3, SMG6,
SMG8, SNAPC3, SNX1, SOX11, SPICE1, SPP1, SSUH2, STAP2, STXBP6, SUV39H1, TAOK2, TBR1, TERF1, TEX11, TF, TIGD6, TLR4, TM9SF2, TMEM94, TNNI3K, TPD52L2, TPO, TRBC2, TRIM46, TRMT44,
TRPC3, TRPC5, TRPM3, TTI2, UBC, UBIAD1, UBR7, UMPS, URB2, USP9Y, VENTXP1, VGLL4, VPS72, WDR4, WRNIP1, WWC3, YIPF4, ZBTB11, ZBTB7B, ZIC4, ZNF324B, ZNF460, ZNF638, ZNRF4, ZSWIM1

Down-regulated or lower (300):
ABCC9, ACADS, ACBD4, ACHE, ADA2, ADAM2, ADRA1D, ADRB3, AGBL5, AGTR2, AIPL1, AKAP5, ALX3, ANKRD7, ANKS1B, ANO2, APBB3, APOA4, ARHGAP28, ARSD, ATP4B, ATP8B2, ATP8B3, ATXN7L1, BAP1,
BCL2, BFSP2, BLCAP, BMP4, BRDT, BTN2A3P, BTN3A1, C10orf88, CACNA1C, CAPN11, CAT, CBR1, CCDC25, CCDC57, CCDC81, CCDC86, CCT6B, CD44, CDC25B, CDK4, CDKL2, CERNA1, CGGBP1, CIAPIN1, CKM,
CLCNKB, CLPTM1, CNGB1, CNPPD1, COL1A1, CPSF1, CROCCP3, CSK, CSTF2T, CXCR5, CYB561, CYP2A7P1, CYP2U1, DAZAP2, DCTN1, DCTPP1, DDX25, DHRS12, DIP2C, DKFZP586I1420, DLD, DNPEP, DOCK10, DPY19L1P1, DSTYK,
DYRK1A, DYRK1B, DZIP3, ECH1, EEIG1, EHHADH, EHMT1, ELAC1, EPB41L4A-DT, EPN1, EPOR, ERC2-IT1, ESRRG, FABP2, FBXO24, FGF23, FILIP1L, FOLH1, FOLH1B, FPGS, FSCN3, FTL, GABARAPL3, GAN, GNAS,
GNAT1, GNMT, GNPDA1, GPRIN2, GRM1, GSN-AS1, GSTK1, GYPE, H1-1, H2AC15, H3C3, HABP4, HGFAC, HIF1A, HMGN2, HMGXB4, HOXB6, HSD17B10, HSF2BP, HTR5A, HTT, IFT140, ILRUN, INPP5K, ITGB8,
JAK3, KANK3, KCNA2, KCND3, KDM1A, KIAA0087, KIAA1654, KLHDC10, KLHL1, KLK15, KPLCE, KRT36, KRT83, LIMK2, LINC01963, LOC400084, LOC646934, LPCAT3, MAGEB3, MAPK11, MAPK4, MAPRE3, MARCHF3, MAST2, MATN3,
MID2, MLLT1, MOGAT2, MROH9, MRPS2, MYLK3, N4BP2L1, NACA, NECAP2, NEU3, NFKB2, NKX6-1, NMUR1, NOP14-AS1, NUP160, NUSAP1, OR3A2, OTOF, PAFAH1B3, PARP16, PBLD, PCBD1, PCDHA5, PCDHB1, PCDHB11,
PCDHGA11, PDE4DIP, PECAM1, PEX26, PEX5, PFDN1, PICALM, PKD1, PLCB2, PLCL2, PLEKHG6, PMS2P4, POLDIP2, POLL, POM121, POU3F1, POU3F4, PPIP5K1, PPP1R15A, PPT2, PREX2, PRKAA2, PRKACG, PRUNE1, PSMD5,
PTGDR2, PXN, RAB3GAP2, RBBP9, RBM17, RBM34, RFNG, RGS12, RIPOR2, RNF138, RNF146, RNF220, RPGRIP1, RPIA, RPL7A, RPS18, RPS29, RSPH14, RUNX3, RUSF1, SAA3P, SAXO6, SCCPDH, SETD4, SF3A3,
SGSM2, SH3BP2, SH3GLB1, SHANK1, SHARPIN, SIRT4, SIRT5, SLC12A4, SLC19A4P, SLC22A2, SLC24A1, SLC25A30, SLC26A10P, SLC75A1, SLC9A3, SLN, SNRPN, SOX14, SOX30, SPATA1, SPTBN2, SS18, SSTR1, STRAP, SUPT20H,
SURF2, SYDE1, SYNGR3, SZT2, TADA3, TBX1, TBX6, TCL6, TGFBRAP1, TKTL1, TLE1, TMEM8B, TNK2, TOX, TP53AIP1, TP53TG1, TPGS2, TPMT, TRBV10-2, TREH, TRHDE, TRMU, TROAP, TRPC7, TSR2,
TTLL3, UBE2D2, UBQLN3, UCP1, VHL, VPS33A, VPS41, WDR70, WDR73, ZC2HC1A, ZFYVE9, ZMYM4, ZMYM6, ZNF154, ZNF391, ZNF446, ZNF639, ZNF654, ZNF669, ZNF688, ZNF771, ZNF79, ZNF821, ZNF839, ZSCAN12

Gene list: CSK knockdown 96h HT29
